# CPC010 PC3 24H-trichostatin a-10.0

Organism: Homo sapiens
Source: Enrichr library LINCS L1000 Chem Pert
Set type: genes differentially expressed after treatment with a drug or compound
Resource: https://clue.io/

Up-regulated or higher (69):
VCAM1, SMC1A, BCL7C, CLDN18, GNB5, AK2, HUS1, CDKN2A, LHFPL6, GHR, DR1, ELK1, NAXD, AKR1C2, BRCA2, PMEPA1, BMP15, TMEM97, L1CAM, IPO13, DYRK2, SLC5A6, CHRDL1, ARID1A, COPZ2,
ABCC6, RASL12, ATP6AP2, CCKBR, OGFRL1, CCND2, NOTCH1, ATXN2L, FAM174C, GNAQ, ACOX1, ECEL1, PNP, AP1S1, SLC2A6, HDAC6, BCL7B, PBX1, CORO1A, NOP14-AS1, ZNF91, AOX1, DUSP5, CTSS, CCND1,
NFKB2, CA5BP1, RC3H2, CACNA1D, H2AX, AHCYL2, APOOL, MAP3K4, GADD45A, CLCN7, AP1S2, EDDM3B, MELK, COL1A1, SERPINA6, PAGR1, PTPRC, APOE, CDK10

Down-regulated or lower (85):
AASDHPPT ABCE1 ACTR2 ACTR5 ADM AIMP2 AKAP13 AKR1C1 AKT3 ALDH9A1 ALDOA ALG12 ALMS1 AMACR AP1M2 ARHGAP33 ARL3 ATP6V0E1 ATRX BICD2 BIN1 BLK BOP1 BRF2 CAPN3
CDK5RAP3 CDKL5 CES3 CHL1 CLEC1B CNOT7 CRY2 CSPG5 CTAG2 CTSE DAXX DCK DDX3X DEGS1 DNASE2 DOP1A EED EFNA4 ELF4 EPHA4 EPRS1 FHL1 FZD1 GABRR2 GFI1B
GLOD4 GPR161 GTF2A1 GTPBP4 H2BC8 H3C8 HAX1 HBB HCN2 HLA-DMA HNRNPH2 JPT2 KDELR2 KNG1 KNL1 LINC00652 LINC01565 MEF2C MMP16 MMP2 MVB12B NPRL3 NUDT21 NUP133 OXCT1
PLEKHH3 S100A13 SH3BP5 STAT5B TIMM17B TRAPPC6A TSSK2 UTP25 VPS72 ZC2HC1C
